Set: LJP005 MDAMB231 24H-CP466722-10
Species: Homo sapiens
Database: Enrichr library LINCS L1000 Chem Pert
Set type: genes differentially expressed after treatment with a drug or compound
Resource: https://clue.io/

Up-regulated or higher (83):
NEAT1, SLC2A10, RPS6KA2, PLAT, HLA-DQA1, SHMT2, STXBP2, CBS, PDK4, MLPH, ST6GALNAC2, SLC3A2, DLK1, ANO1, SLC7A5, CHAC1, SPINT2, CXCL5, TRIM2, BTG1, PCK2, SAT1, VNN1, H1-0, GAA,
MKNK2, PHGDH, MOCOS, EIF5, TSC22D3, PNRC1, PLD3, TNNT1, PLPP2, NOTCH2NLA, PDZK1IP1, ABCC3, LAMP3, AGR2, AQP9, PSPH, CD36, YARS1, EIF4EBP1, CTH, GARS1, ATF4, TBC1D8, SEL1L3, IFRD1,
MAPK13, TRIB3, HEY1, NMRK1, ANK3, ARHGEF2, CARS1, IL1R1, PSAT1, SLC7A11, XPOT, SULT1A1, AARS1, SPINT1, C1RL, FRY, TXNIP, DDIT3, SQSTM1, DDIT4, FLOT1, MMP1, PYCR1, NUPR1, ETV1,
CTSH, ASNS, DNAJB2, HERPUD1, WARS1, GDF15, SNCA, MARS1

Down-regulated or lower (43):
- ACAT2 (acetyl-CoA acetyltransferase 2)
- ADI1 (acireductone dioxygenase 1)
- ATAD2 (ATPase family AAA domain containing 2)
- CAV1 (caveolin 1)
- CCNE2 (cyclin E2)
- CD24 (CD24 molecule)
- CDCA4 (cell division cycle associated 4)
- CENPU (centromere protein U)
- CKB (creatine kinase B)
- COL5A1 (collagen type V alpha 1 chain)
- CPE (carboxypeptidase E)
- CTPS1 (CTP synthase 1)
- CXCR4 (C-X-C motif chemokine receptor 4)
- CYTL1 (cytokine like 1)
- FABP1 (fatty acid binding protein 1)
- FAM162A (family with sequence similarity 162 member A)
- FERMT2 (FERM domain containing kindlin 2)
- GEM (GTP binding protein overexpressed in skeletal muscle)
- GLIPR1 (GLI pathogenesis related 1)
- HBEGF (heparin binding EGF like growth factor)
- HPRT1 (hypoxanthine phosphoribosyltransferase 1)
- IDH2 (isocitrate dehydrogenase (NADP(+)) 2)
- IGLL1 (immunoglobulin lambda like polypeptide 1)
- INPP4B (inositol polyphosphate-4-phosphatase type II B)
- IPO5 (importin 5)
- MCM4 (minichromosome maintenance complex component 4)
- MEIS2 (Meis homeobox 2)
- MYBL1 (MYB proto-oncogene like 1)
- NT5DC2 (5'-nucleotidase domain containing 2)
- PCCB (propionyl-CoA carboxylase subunit beta)
- PGAM1 (phosphoglycerate mutase 1)
- PLOD2 (procollagen-lysine,2-oxoglutarate 5-dioxygenase 2)
- PTGER4 (prostaglandin E receptor 4)
- PTN (pleiotrophin)
- RANBP1 (RAN binding protein 1)
- RGS1 (regulator of G protein signaling 1)
- RRM2 (ribonucleotide reductase regulatory subunit M2)
- RRS1 (regulator of ribosome synthesis 1)
- SCML1 (Scm polycomb group protein like 1)
- SERPINE1 (serpin family E member 1)
- SNAP25 (synaptosome associated protein 25)
- STMN1 (stathmin 1)
- TBC1D1 (TBC1 domain family member 1)
